5-Fluorouracil_COLO 205
Homo sapiens, Harmonizome dataset Tahoe Therapeutics Tahoe 100M Perturbation Atlas

5-Fluorouracil perturbation in COLO 205 cell line (Tahoe Therapeutics)

Set type: drug perturbation
Association: gene-drug perturbation associations by differential expression of gene following drug perturbation
Measurement: gene expression by RNA-seq

Increased expression (100):
TPT1, MACC1, SYNE2, B2M, EXT1, EPSTI1, LCN2, MYO1E, SPTBN1, PARP14, ANXA2, DNAJC15, DSCAM, ZMYND8, TM4SF1, ERN1, SQSTM1, SCD, LOC102724023, HLA-B, EZR, SP100, ZNF292, AREG, H1-0,
MX2, EPS8, ATP1B1, NAMPT, PTMA, STK24, UBC, SEC31A, FOS, PLOD2, TJP1, ARL6IP1, VCL, STAT3, RNF213, JUN, WDR45B, KLF5, ARHGAP5, HLA-E, ZKSCAN1, ST14, GAPDH, NFAT5, KLF6,
AKAP13, PHACTR4, VMP1, MUC20, SLC38A1, HLA-A, EREG, EIF1, TNFRSF21, TSC22D1, RBM47, FNIP1, ENO1, LURAP1L, FTL, RAB11FIP1, SLC12A2, TMC5, FZR1, RABGEF1, ELOF1, XAF1, ZFP36L1, P4HA1, GOLGA2,
TMEM62, ITGA6, LMO7, OCLN, GRK3, ERRFI1, PCED1B, SPATA13, ELF3, PLAUR, AFF4, SPAG9, GCC2, ATRX, NPEPPS, RIGI, KDM3A, ERC2, SEC24A, CD2AP, ANKHD1, TXNIP, SCAPER, ARIH1, EML4

Decreased expression (100):
- GMDS (GDP-mannose 4,6-dehydratase)
- HSP90B1 (heat shock protein 90 beta family member 1)
- RAD51B (RAD51 paralog B)
- RNF43 (ring finger protein 43)
- MSI2 (musashi RNA binding protein 2)
- SPRED1 (sprouty related EVH1 domain containing 1)
- PDIA3 (protein disulfide isomerase family A member 3)
- NRIP1 (nuclear receptor interacting protein 1)
- ARGLU1 (arginine and glutamate rich 1)
- MACF1 (microtubule actin crosslinking factor 1)
- BCLAF1 (BCL2 associated transcription factor 1)
- PTEN (phosphatase and tensin homolog)
- TRERF1 (transcriptional regulating factor 1)
- CYP3A5 (cytochrome P450 family 3 subfamily A member 5)
- PHLDA1 (pleckstrin homology like domain family A member 1)
- BTBD9 (BTB domain containing 9)
- MAN1A1 (mannosidase alpha class 1A member 1)
- C6orf132 (chromosome 6 open reading frame 132)
- SNTB1 (syntrophin beta 1)
- CAMK2D (calcium/calmodulin dependent protein kinase II delta)
- ARHGAP26 (Rho GTPase activating protein 26)
- DNAJC3 (DnaJ heat shock protein family (Hsp40) member C3)
- DST (dystonin)
- NCOR1 (nuclear receptor corepressor 1)
- RUNX1 (RUNX family transcription factor 1)
- POTEF (POTE ankyrin domain family member F)
- ABHD2 (abhydrolase domain containing 2, acylglycerol lipase)
- IFNGR1 (interferon gamma receptor 1)
- GLCE (glucuronic acid epimerase)
- MGAT5 (alpha-1,6-mannosylglycoprotein 6-beta-N-acetylglucosaminyltransferase)
- SNX13 (sorting nexin 13)
- BICRAL (BICRA like chromatin remodeling complex associated protein)
- DIAPH1 (diaphanous related formin 1)
- HYOU1 (hypoxia up-regulated 1)
- SCFD1 (sec1 family domain containing 1)
- CPEB4 (cytoplasmic polyadenylation element binding protein 4)
- SPRED2 (sprouty related EVH1 domain containing 2)
- DSTN (destrin, actin depolymerizing factor)
- WSB1 (WD repeat and SOCS box containing 1)
- MICU2 (mitochondrial calcium uptake 2)
- LRCH1 (leucine rich repeats and calponin homology domain containing 1)
- UGGT2 (UDP-glucose glycoprotein glucosyltransferase 2)
- MBNL2 (muscleblind like splicing regulator 2)
- RPS2 (ribosomal protein S2)
- WWOX (WW domain containing oxidoreductase)
- PPP1R12A (protein phosphatase 1 regulatory subunit 12A)
- RB1 (RB transcriptional corepressor 1)
- RPS6 (ribosomal protein S6)
- GBE1 (1,4-alpha-glucan branching enzyme 1)
- PLCB1 (phospholipase C beta 1)
- FAT1 (FAT atypical cadherin 1)
- PCSK5 (proprotein convertase subtilisin/kexin type 5)
- ARHGAP12 (Rho GTPase activating protein 12)
- TMEM39A (transmembrane protein 39A)
- TRA2A (transformer 2 alpha homolog)
- HPCAL1 (hippocalcin like 1)
- RBM25 (RNA binding motif protein 25)
- NCOA2 (nuclear receptor coactivator 2)
- TNS4 (tensin 4)
- PHF3 (PHD finger protein 3)
- MAP7 (microtubule associated protein 7)
- CALR (calreticulin)
- ECPAS (Ecm29 proteasome adaptor and scaffold)
- SMAD3 (SMAD family member 3)
- MED13L (mediator complex subunit 13L)
- EFNB2 (ephrin B2)
- OGT (O-linked N-acetylglucosamine (GlcNAc) transferase)
- WDR26 (WD repeat domain 26)
- ABTB2 (ankyrin repeat and BTB domain containing 2)
- POLA1 (DNA polymerase alpha 1, catalytic subunit)
- WDFY2 (WD repeat and FYVE domain containing 2)
- CNBP (CCHC-type zinc finger nucleic acid binding protein)
- CEMIP2 (cell migration inducing hyaluronidase 2)
- BRD4 (bromodomain containing 4)
- BABAM2 (BRISC and BRCA1 A complex member 2)
- UBR2 (ubiquitin protein ligase E3 component n-recognin 2)
- KIAA1671 (KIAA1671)
- NUP50 (nucleoporin 50)
- LNX2 (ligand of numb-protein X 2)
- MYCBP2 (MYC binding protein 2)
- NKD1 (NKD inhibitor of Wnt signaling pathway 1)
- UTY (ubiquitously transcribed tetratricopeptide repeat containing, Y-linked)
- TTC3 (tetratricopeptide repeat domain 3)
- HIVEP3 (HIVEP zinc finger 3)
- PIWIL1 (piwi like RNA-mediated gene silencing 1)
- EDEM3 (ER degradation enhancing alpha-mannosidase like protein 3)
- ATAD2 (ATPase family AAA domain containing 2)
- SMG6 (SMG6 nonsense mediated mRNA decay factor)
- RIPK1 (receptor interacting serine/threonine kinase 1)
- CHST15 (carbohydrate sulfotransferase 15)
- SRSF5 (serine and arginine rich splicing factor 5)
- RNASE12 (ribonuclease A family member 12 (inactive))
- DOCK9 (dedicator of cytokinesis 9)
- BTBD10 (BTB domain containing 10)
- RPLP1 (ribosomal protein lateral stalk subunit P1)
- PBX3 (PBX homeobox 3)
- ZNF706 (zinc finger protein 706)
- PLSCR2 (phospholipid scramblase 2)
- FNDC3B (fibronectin type III domain containing 3B)
- RPS12 (ribosomal protein S12)
